Organism: Homo sapiens
Source: Enrichr library LINCS L1000 Chem Pert
Set type: genes differentially expressed after treatment with a drug or compound
Resource: https://clue.io/

Up-regulated or higher (42):
ACBD3, ACVR1, ADCYAP1, ATG12, ATP2B4, BARX2, BAZ2A, C1orf115, CBLL1, CFH, CLDN18, CUL4B, CUL5, DGCR11, DKK3, DUSP3, EDA, ELAC2, FAM149B1, FOXG1, GADD45B, GPR22, GYPA, HAX1, HEMK1,
HTR3A, HTRA1, HYAL4, IL22RA1, ITGA4, JPT2, MVB12B, NOP14-AS1, OXA1L, PDIA5, STUB1, TMEM161A, TRIM13, ZWILCH, ZWINT, ZXDB, ZXDC

Down-regulated or lower (51):
ADRA1A AK2 APRT ATF5 AURKA BLNK CAPN1 CCNH CDC14B CEND1 CEP135 CLEC16A CLN5 CMAS CREBZF CYLD DAXX DLEC1 DPT ENPP1 ERG FASTKD1 FPGS GALE GAP43
GATA3 GPAA1 HCG4B IGFBP1 IL16 IL17RC IPO9 ITCH KCND3 KDELR2 MIS18A MYDGF NMT1 NPAS2 NR3C1 OGT OR1D2 PAN2 RAB27A SGF29 SNHG20 TMCC1 TMEM109 TMEM230 TRAM2
WASHC3

Gene set: CPC001 HCC515 6H-kf 38789-10.0
